# GPR65

Organism: Homo sapiens
Source: Harmonizome dataset LINCS L1000 CMAP CRISPR Knockout Consensus Signatures
Set type: gene perturbation
Association: gene-gene associations by differential expression of gene A following perturbation of gene B
Measurement: gene expression by L1000 assay

Increased expression (249):
EIF1AY, CARMIL1, RPS4Y1, SNAP25, HMGCS1, PI3, METRN, KDM5D, SERPINB9, NELL2, GPRC5A, S100A8, TGM2, HK2, MAGEA3, GLUL, VSNL1, CYP1B1, NRN1, KRT19, BMP4, JCHAIN, STAT5B, RBM34, NUDT9,
CSRP2, DDX3Y, TESC, CP, TNC, SLPI, KRT13, PDIA5, SSBP2, SERINC5, MAT2A, CSGALNACT1, MAOB, FXYD5, NTS, ALDH3A1, SLC7A7, RARRES1, S100A7, ZHX2, PDE4B, CXCL5, TMEM158, MARCO, POU2AF1,
ELMO1, LEF1, PODXL, S100A9, CHRM3, MMP7, SPRR3, CCNI, CD163, KRT15, STK26, SYT1, KRT7, GRIA2, SLC6A14, KLK10, PLK2, FIS1, RPL36AL, CLDND1, THSD7A, SELL, SLC25A5, PLK1, ANOS1,
SLC2A1, FABP7, ABCG2, ARHGEF3, LAT2, AIM2, TMEM45A, KRT14, ZDHHC6, TSC22D1, SCEL, CDC50A, C3, BMP7, CAMK2N1, FAM3C, USP3, IKBKE, SLC1A3, RFC5, MGP, RUNX3, TLK2, SNX10, CHI3L2,
HILPDA, CRYAB, PIAS1, SERPINB3, CST1, MYT1L, CA12, TAOK3, FCGR2A, CST4, AP5M1, PCTP, RBM47, SRD5A1, CNOT4, CCL4, SEC14L1, HNRNPA0, SPOCK2, SPTSSA, KRT6A, PBK, NRCAM, BPGM, APOBEC3B,
FMO3, ELOVL2, CLU, PDHX, GABRA5, CD9, ACKR1, USP9Y, MIA, KRT8, OPN3, CCNC, SYBU, SALL1, NKX3-1, MUC5B, KCNMB4, SPRR1B, AUTS2, ZNF267, KMO, CRYBG1, CYP1A1, EIF2AK2, P2RX5,
KIF20A, DCLK1, IQGAP2, CEACAM7, CHST15, PITX1, SAP30, CNR1, AICDA, ELF5, ACTC1, DSP, KRT18, SSX1, PRDX1, RPP38, LRRFIP1, IGF2BP3, TNFSF10, PLP1, MZB1, F12, CSRP3, HSPA8, CD27,
TSPAN6, PRR5, ODAM, NREP, FXYD3, PTMS, IL1RN, KRT6B, MET, ARL8B, NEK2, TPSAB1, CDR2, SERPINB5, EIF3H, AP2M1, FGFBP1, MAGEA12, SERTAD2, ZBED2, CHST11, JARID2, EIF3E, TUBD1, SDF2L1,
SLC33A1, PRF1, CD40, CCNB1, VSIG4, PDE4A, INHBB, LTA4H, PRPS1, KRT17, CPOX, SERPINB4, ECT2, HNRNPA2B1, EDNRB, GCLC, TMEM255A, SYNCRIP, FKBP11, RAB33A, SLC4A4, IGFBP1, MED1, KYNU, BACH2,
GSPT1, FBXO11, LYPD3, GPM6A, DSG3, TOP2A, NFE2L3, CXADR, PSMD10, HSD17B4, FOXE1, RAP2C, BAG2, AFF1, LY86, GNE, RAP2B, NAMPT, CD55, KIF23, TMPRSS4, CXCL13, CD48, TASP1

Decreased expression (250):
MAP7, DLK1, THBS1, IL1R1, CHAC1, TXNDC9, XIC, IFI6, TXLNA, LRRC17, ISG15, ECM1, PDGFRA, AKR1C2, COL4A5, SRPX, GSTM3, FABP4, COG7, CTSG, ANPEP, CXCL14, COL3A1, LYZ, CILP,
IFI27, PDGFD, SNAI2, MX1, DDR2, DYNLL1, PLAT, SCGB2A1, GNG11, IFIT1, STC2, G0S2, ELANE, AZU1, AKR1C1, CD36, KCNE4, CDH11, SELENOP, SCG5, SPRED2, PITX3, RTN2, PHACTR2, DEFA4,
ARG1, HOXB2, IRX5, TPBG, HERC6, PEG3, FBN1, RAB32, CDC20, IFI44L, SPAG16, IL6ST, SGK1, PRSS21, CITED2, CRISP3, SEMA3C, CXCL12, WLS, DNAJC12, ARMCX2, POLR2D, CLC, CA2, RNASE1,
ANK2, ESR1, FMO1, DLX2, TSPYL5, PIK3C2B, FHL1, THBS4, TFPI, FN1, CAPN3, AZGP1, SLC26A2, NDFIP1, TCEAL9, ABCA8, HNMT, TBX3, PCOLCE, LOXL1, CEACAM8, ARMCX1, NPIPB3, UGCG, SYNJ2,
BIN1, STEAP1, LARP6, ARID4A, DDX60, MFAP2, LGALS3BP, PTPRN2, MOK, COL6A3, TLR4, PRTN3, FSTL1, CHKB, VCAM1, SNX7, AKR1C3, PAIP2B, MSX1, HLA-B, MMP1, FAXDC2, NUTF2, PRG2, ABCA5,
TLE4, WT1, KLF4, HSPA2, ZNF587, VNN1, SEPTIN10, SPRY4, ACVR1, TUBB6, CLEC3B, BDH2, GUSBP3, PLLP, ATP8B1, IL13RA2, TBC1D8, TXNIP, GSN, CD74, LOXL2, PTK7, AGR2, MYO1D, ECHDC2,
LPAR1, BEX4, ACKR3, KRAS, SFXN3, NDN, CYB5R1, JAG1, FBLN5, PFN2, OAS1, COQ8A, MEIS1, ENPP1, COL16A1, PER1, DDX42, TSPYL4, PCK1, AREG, LMAN2L, FGFR3, GNA11, ADRA2A, ESYT1,
GUCY1A1, IFI44, MMP9, MBL2, LGALS1, AKIRIN1, AMOTL2, UROD, SERPINF1, IRF9, AHI1, RNASE3, GOT1, PDGFC, GFUS, PHTF2, DYRK3, P3H1, GCH1, GULP1, COL1A2, PUDP, MXRA7, SP100, NPY,
REC8, ZSCAN18, TGFBR2, ANXA2, ANO10, MEN1, FLRT2, EIF1AX, PLAGL1, RUNX1, CNPPD1, IFI35, CYTH1, TCF4, FLII, PLIN1, POMGNT1, TGFBR3, ISYNA1, ELOVL1, ZNF160, HS2ST1, TFPI2, PCYOX1L, SLC44A4,
EPYC, UBE2E3, TWIST1, NELL1, CREB3L1, SMPDL3A, TUFT1, ANXA3, TTC39A, PAPSS2, AKAP9, RGL1, KIF1A, TNS3, MANSC1, MZT2A, DOCK1, EMX2, PPM1H, MFAP3L, PBLD, PPFIBP1, SKAP2, NINL, EVI5

Link: https://ncbi.nlm.nih.gov/gene/8477
